Gene set: glibenclamide-3163
Species: Homo sapiens
Database: Harmonizome dataset CMAP Signatures of Differentially Expressed Genes for Small Molecules
Set type: small molecule perturbation
Association: gene-small molecule associations by differential expression of gene following small molecule perturbation
Measurement: gene expression by microarray

Increased expression (97):
ABCB4, ADAMDEC1, ADGRG3, ADRB1, AKAP1, ARL3, ARPIN, ATP6V1B1, BTRC, CACNA1I, CALD1, CCDC28B, CCDC30, CCL2, CD14, CD4, CD84, CDHR2, CDK13, CEP164, COL4A2, CRHR2, CRLF2, DCBLD2, DPYS,
EMCN, EPB41L1, ERG, ERG28, FBXW10B, FGF16, FOXG1, FUT7, GABARAPL3, GLUD2, GM2A, GRM2, GSTA3, HCG4, IGF1, ITGB3, KIAA0040, KRT6B, KSR1, LAMA4, LECT2, MBNL2, MCF2, MEG3, MORC1,
MR1, MUC2, MYL3, NCOA2, NECTIN1, NEURL1, NID1, NIN, NUP214, PAX8, PCDH12, PCDHA5, PHF7, PIGR, PLEKHA2, PLEKHS1, PLK4, POFUT1, PPP5C, PRAMEF10, PSD4, PSMB1, PTCRA, RCAN3, RORA,
RSU1, RTEL1, RUSC2, S100A2, SIGLEC8, SNPH, STK24, SZT2, TAP2, TFEC, THEMIS2, TLE1, TLL2, TNFRSF10C, TTC28, WNT1, XRCC4, YPEL1, ZIC3, ZMIZ2, ZNF41, ZNF862

Decreased expression (99):
- AFAP1 (actin filament associated protein 1)
- OTUB2 (OTU deubiquitinase, ubiquitin aldehyde binding 2)
- LYZ (lysozyme)
- CST6 (cystatin E/M)
- TOM1 (target of myb1 membrane trafficking protein)
- ANP32A-IT1 (ANP32A intronic transcript 1)
- RFNG (RFNG O-fucosylpeptide 3-beta-N-acetylglucosaminyltransferase)
- CAPN15 (calpain 15)
- MPO (myeloperoxidase)
- CLCN6 (Cl-/H+ antiporter 6)
- SCGB2A2 (secretoglobin family 2A member 2)
- DYSF (dysferlin)
- ZNF227 (zinc finger protein 227)
- MAN2C1 (mannosidase alpha class 2C member 1)
- ALOX5AP (arachidonate 5-lipoxygenase activating protein)
- CCDC88C (coiled-coil and HOOK domain protein 88C)
- ZNF350 (zinc finger protein 350)
- POLL (DNA polymerase lambda)
- PPFIA3 (PPFI scaffold protein A3)
- PIP5K1C (phosphatidylinositol-4-phosphate 5-kinase type 1 gamma)
- ENTREP1 (endosomal transmembrane epsin interactor 1)
- CORT (cortistatin)
- PGPEP1 (pyroglutamyl-peptidase I)
- TNRC6B (trinucleotide repeat containing adaptor 6B)
- MVD (mevalonate diphosphate decarboxylase)
- GMPR (guanosine monophosphate reductase)
- GFPT2 (glutamine--fructose-6-phosphate transaminase 2)
- ZNF623 (zinc finger protein 623)
- MDM4 (MDM4 regulator of p53)
- ADM (adrenomedullin)
- KCNS1 (potassium voltage-gated channel modifier subfamily S member 1)
- PCDHA6 (protocadherin alpha 6)
- CDR2L (cerebellar degeneration related protein 2 like)
- HIRA (histone cell cycle regulator)
- LOC729164
- PRRG4 (proline rich and Gla domain 4)
- PIK3R2 (phosphoinositide-3-kinase regulatory subunit 2)
- LOC100287590
- C8ORF60
- NXPH4 (neurexophilin 4)
- TPST1 (tyrosylprotein sulfotransferase 1)
- CAPRIN2 (caprin family member 2)
- ANXA2P3 (annexin A2 pseudogene 3)
- ZNF205 (zinc finger protein 205)
- CRY2 (cryptochrome circadian regulator 2)
- ONECUT2 (one cut homeobox 2)
- ALS2CL (ALS2 C-terminal like)
- LIN7B (lin-7 cell polarity scaffold B)
- LOC390998
- ZBTB48 (zinc finger and BTB domain containing 48)
- CYP2R1 (cytochrome P450 family 2 subfamily R member 1)
- DDX6 (DEAD-box helicase 6)
- TMEM121 (transmembrane protein 121)
- PLEKHO2 (pleckstrin homology domain containing O2)
- MED9 (mediator complex subunit 9)
- SYT17 (synaptotagmin 17)
- CAMKV (CaM kinase like vesicle associated)
- CCT6B (chaperonin containing TCP1 subunit 6B)
- ARHGDIB (Rho GDP dissociation inhibitor beta)
- MICOS10P1 (MICOS10 pseudogene 1)
- GLI3 (GLI family zinc finger 3)
- STX5 (syntaxin 5)
- MATK (megakaryocyte-associated tyrosine kinase)
- HSD17B1 (hydroxysteroid 17-beta dehydrogenase 1)
- IPPK (inositol-pentakisphosphate 2-kinase)
- KCNK15 (potassium two pore domain channel subfamily K member 15)
- THBS3 (thrombospondin 3)
- CHAC1 (ChaC glutathione specific gamma-glutamylcyclotransferase 1)
- ADGRG2 (adhesion G protein-coupled receptor G2)
- KDM8 (lysine demethylase 8 (putative))
- S100A4 (S100 calcium binding protein A4)
- FBXO22 (F-box protein 22)
- SREK1IP1 (SREK1 interacting protein 1)
- ABCA11P (ATP binding cassette subfamily A member 11, pseudogene)
- LDHB (lactate dehydrogenase B)
- CNNM1 (cyclin and CBS domain divalent metal cation transport mediator 1)
- ZNF34 (zinc finger protein 34)
- C14orf93 (chromosome 14 open reading frame 93)
- IL17RA (interleukin 17 receptor A)
- SRD5A3 (steroid 5 alpha-reductase 3)
- MRPL52 (mitochondrial ribosomal protein L52)
- SGK1 (serum/glucocorticoid regulated kinase 1)
- TMEM120B (transmembrane protein 120B)
- CHST7 (carbohydrate sulfotransferase 7)
- GRTP1 (growth hormone regulated TBC protein 1)
- LZTR1 (leucine zipper like post translational regulator 1)
- FUT1 (fucosyltransferase 1 (H blood group))
- NRSN2 (neurensin 2)
- SRGN (serglycin)
- FLRT3 (fibronectin leucine rich transmembrane protein 3)
- GRB7 (growth factor receptor bound protein 7)
- ANKFY1 (ankyrin repeat and FYVE domain containing 1)
- RFTN1 (raftlin, lipid raft linker 1)
- ZNF446 (zinc finger protein 446)
- SNAPC2 (small nuclear RNA activating complex polypeptide 2)
- WDCP (WD repeat and coiled coil containing)
- TAOK1 (TAO kinase 1)
- PRR4 (proline rich 4)
- SOCS7 (suppressor of cytokine signaling 7)
